# CRCGN015_MCF10A.TP53.M_24H:B15

Organism: Homo sapiens
Source: Harmonizome dataset Carcinogenome Chemical Perturbation Carcinogenicity Signatures
Set type: small molecule perturbation
Association: gene-small molecule perturbation associations by differential expression of gene following small molecule perturbation
Measurement: gene expression by L1000 assay

hp163 perturbation at 24 h in MCF10A.TP53.M (Carcinogenome)

Increased expression (14):
MAP7, ALDOC, INTS3, SSBP2, SPAG4, LGMN, TPD52L2, TXNRD1, TMEM47, CASP7, TLCD3A, MMP1, APPL1, GUCY1A1

Decreased expression (22):
- GOLT1B (golgi transport 1B)
- SLC5A6 (solute carrier family 5 member 6)
- RPIA (ribose 5-phosphate isomerase A)
- HSPA8 (heat shock protein family A (Hsp70) member 8)
- CD58 (CD58 molecule)
- FOS (Fos proto-oncogene, AP-1 transcription factor subunit)
- CORO1A (coronin 1A)
- CLTB (clathrin light chain B)
- TOR1A (torsin family 1 member A)
- DECR1 (2,4-dienoyl-CoA reductase 1)
- FAIM (Fas apoptotic inhibitory molecule)
- NT5DC2 (5'-nucleotidase domain containing 2)
- ALDH7A1 (aldehyde dehydrogenase 7 family member A1)
- DUSP14 (dual specificity phosphatase 14)
- CDK3 (cyclin dependent kinase 3)
- CCT8 (chaperonin containing TCP1 subunit 8)
- DAPL1 (death associated protein like 1)
- LIN7B (lin-7 cell polarity scaffold B)
- RECQL (RecQ like helicase)
- RPS5 (ribosomal protein S5)
- CYP11A1 (cytochrome P450 family 11 subfamily A member 1)
- MRAS (muscle RAS oncogene homolog)
